Gene list: Medroxyprogesterone acetate_AsPC-1
Species: Homo sapiens
Database: Harmonizome dataset Tahoe Therapeutics Tahoe 100M Perturbation Atlas
Description: Medroxyprogesterone acetate perturbation in AsPC-1 cell line (Tahoe Therapeutics)
Set type: drug perturbation
Association: gene-drug perturbation associations by differential expression of gene following drug perturbation
Measurement: gene expression by RNA-seq

Increased expression (100):
LAMB3, IGFBP3, FTH1, POTEF, NDRG1, MAP4K4, TGM2, MCL1, EGFR, SACK1A, EEF1G, APLP2, EFNA5, DOCK5, TRRAP, LDHA, CEACAM1, PELI1, CITED2, EEF2, GAPDH, PTPN12, BCL2L1, ASAP2, MYADM,
SGMS2, PGK1, CCNL1, BNIP3L, HMGA1, TNFRSF6B, CD68, RPS2, LMTK2, EPHA2, NUP98, EFNB2, AGO2, MPRIP, FLNA, HIVEP2, MYO1E, ERGIC1, RPL9, TXNIP, NUFIP2, HMGA2, RPS26, FOXO1, FLNB,
BMP6, SAMD4A, WWC1, ANXA5, OSMR, MSN, KIRREL1, ITPR3, HSP90AA1, GPRC5A, TJP1, SMAD3, PKM, SLC25A3, SEPTIN9, RPS27, LCN2, EGR1, RNASEH2A, NUP58, AP3S1, CTSB, PLS3, SBDS, BRD2,
RUNX1, PLEC, ABTB3, RNASE1, EXT1, WNK1, TGFA, HLA-A, PXDN, ASAP1, HSPA8, KLHDC10, PPARD, MAP3K20, GABRE, NACA, FHL2, AGPAT4, MXD1, ATXN2L, FOSL2, ABL2, P4HB, ZC3HAV1, ELF3

Decreased expression (100):
TMSB10, PTMA, ITGB1, AHNAK, ASPH, VIM, CD55, YWHAZ, VCAN, LMO7, TXNRD1, ARL6IP1, ITGA6, S100A10, ITPRID2, EZR, PTPRR, CALM2, CD2AP, PSD3, DSG2, SLC35F3, F3, LPGAT1, TAX1BP1,
ERO1A, OGA, HSPA5, DIAPH2, AKAP12, SQSTM1, S100A4, IER3, FUT8, SKAP2, PERP, FTL, STK39, KLF6, KDM3A, EPS8, NPSR1, RPL31, EPCAM, ARF4, TPT1, DSPP, MBOAT2, SBF2, ZNF292,
RPS24, JMJD1C, RAD21, RBM39, FGD6, LRRFIP1, HSP90AB1, ARHGAP5, EMP1, ARID4B, HNRNPU, GOLGA4, CEACAM6, SMC3, RAP1B, ARPC2, NPM1, SLMAP, NEK7, ANLN, RSL1D1, FAM107B, AP3B1, PARP8, TMSB4X,
NAP1L1, MXI1, KMT2C, COL17A1, GARS1, FERMT1, RIOK3, RPS12, KRT18, CNOT2, LYZ, PJA2, SEMA4B, DST, FNDC3B, YWHAB, INPP4B, MATR3, ZFP36L1, OSBPL3, CEACAM5, MYO6, ESYT2, CTNND1, NBEAL1
